# Spironolactone-300 mg/kg in CMC-Rat-Kidney-1d

Organism: Rattus norvegicus
Source: Enrichr library DrugMatrix
Set type: genes differentially expressed in rat or human cells and tissues after a compound
Resource: https://ntp.niehs.nih.gov/drugmatrix/

Up-regulated or higher (262):
Abcb6, Abcc4, Abhd14a, Acaa1b, Acaa2, Acadl, Acox1, Acp5, Adh1c, Adora3, Agrn, Ak3, Akr1b1, Akr1b15, Akr7a3, Alb, Ankrd46, Anpep, Apoa2, Apoc1, Apoe, Btbd2, C13h1orf115, C1qa, C1qc,
Calm3, Cd63, Cd74, Ces1c, Cisd1, Cisd3, Cldn3, Cndp1, Cops4, Cox5a, Cpt1a, Cryz, Csrp1, Cstb, Cubn, Cxxc5, Cyb5a, Cyp2c6, Cyp2e1, Cyp4a8, Cyp4f6, Dab2ip, Dao, Dapk1, Ddx6,
Decr1, Degs1, Dgkg, Dmgdh, Dnpep, Dpp7, Dsp, Dync1i2, Ece1, Echs1, Eci3, Ehhadh, Eif2s1, Eif4a1, Emc3, Enpep, Ephx1, Ephx2, Ethe1, Etnk1, Ezr, Fabp1, Fbp1, Fcgrt, Fh,
Fhl1, Fmo1, Folr1, Foxa3, Ftcd, Fxyd2, G0s2, G6pc1, Gal, Galnt11, Gamt, Gc, Gclm, Gda, Gdf15, Ggh, Ghdc, Glmp, Glod5, Glyatl2, Gpr21, Grhpr, Grn, Gsta2, Gstm1, Gsta3,
Gstp1, Gstt3, Gucy1b2, Hadhb, Hand1, Hao2, Herpud1, Hmga2, Hmox1, Hp, Hrg, Ibsp, Id3, Inmt, Irak1, Irf7, Jade1, Kcna2, Klc4, Klk1b3, Kti12, Ldha, LOC100125365, Lrp2, Lzts2,
Macroh2a1, Maf, Mast3, Mat2b, Mecom, Med1, Mfn2, Mgat1, Mgat3, Mgll, Mgp, Mgst1, Mogs, Mrpl43, Mrps5, Msl2, Mtarc2, Mtor, Myh9, Napa, Nat8f3, Ncln, Ndfip1, Nedd4, Nherf1,
Nme3, Numb, Odc1, P4hb, Pabir1, Pbld1, Pck1, Pdk2, Pecr, Pgam1, Phb2, Pklr, Plau, Pnpla2, Popdc2, Ppfia4, Ppp1cb, Ppp1r1b, Ppp3r1, Prdx1, Prodh2, Psma5, Psmd2, Ptcd3, Ptgds,
Pts, Pyroxd2, Rab11a, Rab11fip5, Rab29, Rack1, Rad23b, Rbm39, Rdh16, Ren, Rere, Retsat, RGD1564906, Rheb, Rnase4, Rnf19a, Rpl10, Rpl10a, Rpl39, Rps10, Rps11, Rps15, Rps3a, Rps6, RT1-Da,
Secisbp2l, Selenbp1, Serbp1, Serpina3c, Serpini2, Sert1, Sgta, Shmt2, Slc17a5, Slc22a1, Slc22a12, Slc22a18, Slc22a5, Slc25a10, Slc25a25, Slc25a3, Slc27a2, Slc37a4, Slc3a1, Slc3a2, Slc7a7, Slc7a9, Smad5, Smpd1, Snx33,
Son, Spp2, Sptbn1, Src, Srsf5, Stat3, Sult1e1, Dst, Swi5, Tacr1, Tfam, Tgm2, Thnsl2, Tmem176a, Tmem205, Tmem252, Tmem51, Tns1, Tpt1, Tst, Uap1l1, Ube2b, Ubl3, Upb1, Use1,
Vapb, Vdr, Vkorc1, Vnn1, Vps51, Xylb, Ythdf3, Zbtb7a, Zeb1, Zfp36l1, Zfp36l2

Down-regulated or lower (338):
Aadat, Acat1, Acsm2, Acta2, Agxt2, Ahcy, Aifm1, Akr1a1, Alas2, Aldh6a1, Anapc5, Anxa1, Apcs, Apeh, Apoo, Arf5, Arl2bp, Aspa, Atp1b1, Atp1b3, Atp5f1a, Atp5f1c, Atp5f1d, Atp5mc1, Atp5mc3,
Atp5mf, Atp5pb, Atp5po, Atp6v0b, Atp6v1a, Atp6v1c1, Atp6v1f, Babam1, Babam2, Bcap31, Bckdk, Bkgd, Bmal1, Bola3, Bpnt1, Bsg, Btf3, Bzw1, C18h18orf32, Ca2, Calb1, Calm2, Camk2n1, Cand1, Canx,
Ccn2, Ccng1, Cdc42, Cdc50a, Chchd3, Chmp5, Chpt1, Clp1, Clpx, Cltrn, Cmbl, Cmpk1, Commd8, Cops9, Cox17, Cox7b, Cpq, Crtap, Crym, Ctbp1, Cth, Ctsh, Cxcl12, Cycs, Cyp51,
Dcxr, Defb1, Depp1, Dio1, Dram2, Dus1l, Dusp7, Dynll1, Ehd1, Eif4e2, Eif4g2, Eln, Emc2, Epcam, Esd, Etfb, Faap24, Fahd1, Fam111a, Fbln5, Fmc1, Fuom, Gadd45a, Galm, Gatm,
Gbe1, Gclc, Gdi2, Gfm1, Glb1, Glul, Gng13, Gpx3, Grpel1, Guk1, H1f0, Hadh, Hbs1l, Hdac6, Hddc3, Hmgn1, Hnrnpf, Hnrnpk, Hpgd, Hsbp1, Hspe1, Iah1, Igfbp3, Igfbp5, Immt,
Ivd, Kifc1, Klc1, Lactb2, Lamp1, Lamtor4, Ldhb, Lhpp, LOC103690178, LOC685548, LOC690109, Lrpap1, Luc7l2, Lypla1, Macrod1, Manba, Map4k3, Mdh1, Mdh2, Mesd, Micos10, Minpp1, Mpc1, Mpp1, Mrfap1,
Mrpl17, Mrpl27, Mrpl28, Mrpl41, Mrpl42, Mrpl53, Mrpl9, Mrps12, Mrps16, Mrps25, Mrps35, Mrps7, Msmo1, Msrb1, Mtch2, Ncbp1, Ndrg1, Ndufa10l1, Ndufa3, Ndufa5, Ndufaf8, Ndufb10, Ndufb11, Ndufb5, Ndufb7,
Ndufb8, Ndufs2, Nit1, Nit2, Nme2, Npc2, Nrep, Nudt4, Osgin1, Pacsin2, Palm2akap2, Park7, Pawr, Pcca, Pccb, Pfdn1, Pfdn5, Pgk1, Phpt1, Pkig, Plcg1, Plekha1, Plin3, Pmpca, Podxl,
Pole4, Ppfibp1, Ppp1cc, Ppp1r18, Ppp1r1a, Ppp2ca, Ppp2cb, Prc1, Prdx2, Prph, Prxl2b, Psat1, Psenen, Psma6, Psmb7, Psph, PTHR1, Pttg1ip, Puf60, Rab17, Rab5if, Rab6a, Ran, Rbbp7, Rbp1,
RGD1561181, Rhoa, Rin2, Rnasek, Rnf5, Rnf7, Rpl12, Rpl21, Rpl23, Rpl32, Rpl6, Rps19, Rps8, Rpsa, Rrm1, Rtl8a, S100a1, S100a16, S100a4, Samm50, Sc5d, Scoc, Scp2, Sdc2, Sdcbp,
Sdf4, Sdhd, Sec11a, Selenof, Selenop, Sephs1, Sephs2, Septin4, Serf2, Serp1, Sf3b2, Sfpq, Sirt5, Skap2, Slc16a1, Slc19a1, Slc22a2, Slc38a2, Slc38a3, Slc4a4, Slc6a8, Sltm, Smagp, Snn, Snrpb,
Snw1, Snx2, Snx3, Sostdc1, Sparc, Sparcl1, Spon1, Srsf11, Ssr2, St3gal6, Stard7, Stmn1, Stmp1, Sub1, Sult1c2a, Sumo3, Tardbp, Tbca, Tceal9, Tcp1, Terf2, Tff3, Tfrc, Thada, Thap4,
Timm13, Timm17a, Tmem147, Tmem14c, Tmem183a, Tmem254, Tmem256, Tmem50a, Tmlhe, Tnc, Tnfsf12, Tpm4, Trappc2l, Tsc22d1, Tsc22d3, Tsen34, Tspan3, Tuba1b, Tubb4b, Tubb5, Txn1, Txndc15, Ubqln1, Umod, Uqcrh,
Vdac3, Vmp1, Vps29, Wfdc2, Wls, Wtap, Ybx1, Yme1l1, Ywhah, Zfand6, Zfp354a, Zfx, Zfyve21
